# Chlorhexidine (diacetate)_SW48

Organism: Homo sapiens
Source: Harmonizome dataset Tahoe Therapeutics Tahoe 100M Perturbation Atlas
Set type: drug perturbation
Association: gene-drug perturbation associations by differential expression of gene following drug perturbation
Measurement: gene expression by RNA-seq

Chlorhexidine (diacetate) perturbation in SW48 cell line (Tahoe Therapeutics)

Increased expression (100):
- P4HA1 (prolyl 4-hydroxylase subunit alpha 1)
- AREG (amphiregulin)
- MYO5B (myosin VB)
- RPS3 (ribosomal protein S3)
- NR4A1 (nuclear receptor subfamily 4 group A member 1)
- SLC2A1 (solute carrier family 2 member 1)
- GPRC5A (G protein-coupled receptor class C group 5 member A)
- HNRNPA1 (heterogeneous nuclear ribonucleoprotein A1)
- RPS12 (ribosomal protein S12)
- HSPA8 (heat shock protein family A (Hsp70) member 8)
- FMNL2 (formin like 2)
- RPS2 (ribosomal protein S2)
- LAMB3 (laminin subunit beta 3)
- OSBPL10 (oxysterol binding protein like 10)
- FRAS1 (Fraser extracellular matrix complex subunit 1)
- RPL26 (ribosomal protein L26)
- EMP1 (epithelial membrane protein 1)
- RAPGEF2 (Rap guanine nucleotide exchange factor 2)
- ERO1A (endoplasmic reticulum oxidoreductase 1 alpha)
- RPL3 (ribosomal protein L3)
- SNX9 (sorting nexin 9)
- SET (SET nuclear proto-oncogene)
- PPFIBP1 (PPFIB scaffold protein 1)
- UBE3C (ubiquitin protein ligase E3C)
- SEMA3B (semaphorin 3B)
- TSC22D2 (TSC22 domain family member 2)
- EPHA2 (EPH receptor A2)
- NDRG1 (N-myc downstream regulated 1)
- HMGA1 (high mobility group AT-hook 1)
- CD9 (CD9 molecule)
- IGF2BP2 (insulin like growth factor 2 mRNA binding protein 2)
- KLC1 (kinesin light chain 1)
- NCKAP1 (NCK associated protein 1)
- NBAS (NBAS subunit of NRZ tethering complex)
- MGAT5 (alpha-1,6-mannosylglycoprotein 6-beta-N-acetylglucosaminyltransferase)
- MARK3 (microtubule affinity regulating kinase 3)
- EXOC4 (exocyst complex component 4)
- RPS27A (ribosomal protein S27a)
- LRP8 (LDL receptor related protein 8)
- MPRIP (myosin phosphatase Rho interacting protein)
- ITPRID2 (ITPR interacting domain containing 2)
- RERE (arginine-glutamic acid dipeptide repeats)
- MLLT10 (MLLT10 histone lysine methyltransferase DOT1L cofactor)
- HMGA2 (high mobility group AT-hook 2)
- ESYT2 (extended synaptotagmin 2)
- RUNX2 (RUNX family transcription factor 2)
- RPS17 (ribosomal protein S17)
- DOCK5 (dedicator of cytokinesis 5)
- FAR1 (fatty acyl-CoA reductase 1)
- OGT (O-linked N-acetylglucosamine (GlcNAc) transferase)
- YTHDC1 (YTH N6-methyladenosine RNA binding protein C1)
- ZCCHC7 (zinc finger CCHC-type containing 7)
- EIF3B (eukaryotic translation initiation factor 3 subunit B)
- RPL23 (ribosomal protein L23)
- SFPQ (splicing factor proline and glutamine rich)
- NFAT5 (nuclear factor of activated T cells 5)
- SBF2 (SET binding factor 2)
- KMT2C (lysine methyltransferase 2C)
- SORL1 (sortilin related receptor 1)
- SCFD1 (sec1 family domain containing 1)
- RPL35A (ribosomal protein L35a)
- PABPC1 (poly(A) binding protein cytoplasmic 1)
- GOLGA4 (golgin A4)
- PTPRF (protein tyrosine phosphatase receptor type F)
- CMIP (c-Maf inducing protein)
- UBE3A (ubiquitin protein ligase E3A)
- KDM6A (lysine demethylase 6A)
- SIK3 (SIK family kinase 3)
- PTPRG (protein tyrosine phosphatase receptor type G)
- PARD3 (par-3 family cell polarity regulator)
- LAMC1 (laminin subunit gamma 1)
- NUP58 (nucleoporin 58)
- CCNY (cyclin Y)
- RPS19 (ribosomal protein S19)
- KCNK1 (potassium two pore domain channel subfamily K member 1)
- LMO7 (LIM domain 7)
- CLDND1 (claudin domain containing 1)
- ABHD3 (abhydrolase domain containing 3, phospholipase)
- EGLN1 (egl-9 family hypoxia inducible factor 1)
- NEMF (nuclear export mediator factor)
- GNPDA1 (glucosamine-6-phosphate deaminase 1)
- CTDSPL (CTD small phosphatase like)
- PNN (pinin, desmosome associated protein)
- BMP4 (bone morphogenetic protein 4)
- ITGB4 (integrin subunit beta 4)
- COBL (cordon-bleu WH2 repeat protein)
- ANKS1A (ankyrin repeat and sterile alpha motif domain containing 1A)
- CHD7 (chromodomain helicase DNA binding protein 7)
- MAT2A (methionine adenosyltransferase 2A)
- RPL13A (ribosomal protein L13a)
- NR4A3 (nuclear receptor subfamily 4 group A member 3)
- EEF1A1 (eukaryotic translation elongation factor 1 alpha 1)
- DGLUCY (D-glutamate cyclase)
- EP300 (EP300 lysine acetyltransferase)
- RALGAPA1 (Ral GTPase activating protein catalytic subunit alpha 1)
- MED13 (mediator complex subunit 13)
- ARHGEF10 (Rho guanine nucleotide exchange factor 10)
- RCOR1 (REST corepressor 1)
- DSPP (dentin sialophosphoprotein)
- PIBF1 (progesterone immunomodulatory binding factor 1)

Decreased expression (100):
GAPDH, PTMA, IER3, HSPA5, VCL, RPS24, CD55, RPS6, HSP90B1, FHL2, TOP1, EIF1, FERMT1, CENPF, HSP90AA1, HSPD1, CANX, PHLDA1, IARS1, PDE4D, GDF15, FLOT1, S100A10, RAD21, TUBB,
ATXN1, MDM2, KITLG, TOP2A, ARL6IP1, CBX3, GARS1, DEK, SYNE2, NT5DC3, CD36, RBM25, HSP90AB1, RPLP1, RRBP1, TXNIP, KIAA0040, HILPDA, YWHAE, RPLP0, SLC25A36, SLC38A2, FNDC3B, TRA2A, YAP1,
TAX1BP1, RPL4, CCSER1, HMGB2, MPP2, SDC4, RSRC2, MT2A, ATP5F1B, NAMPT, ASNS, TNFRSF10B, MTAP, RNF43, VTI1A, GPHN, LCORL, AHNAK, PKM, SLC7A1, SCLT1, ALCAM, RPS4X, HDLBP, EGFR,
TAF1D, GBE1, ZFP36L1, RPL28, TPM4, RPL14, EIF4A1, ECT2, SMARCC1, SOX4, DNAJC2, TTC3, IPO7, ATL2, RAB10, CAPZA2, SLC38A1, GNAT3, FOS, NFE2L2, RBPJ, FUS, R3HDM1, H1-4, TPI1
